LJP006 MDAMB231 24H-dasatinib-0.04
Homo sapiens, Enrichr library LINCS L1000 Chem Pert

Set type: genes differentially expressed after treatment with a drug or compound
Resource: https://clue.io/

Up-regulated or higher (65):
HLA-E, GPC4, TSC22D3, HLA-DPB1, LGALS3BP, GLRX, CCNG2, LTBP3, ACKR3, KDM3A, PBXIP1, BNIP3, GPR137B, SLC2A3, DNAJC12, STC2, VAT1, GOLGA8A, SELENBP1, SDCBP, LDLR, ITM2C, ATP9A, HTRA1, ICAM1,
YPEL5, PROS1, DDIT4, LXN, TXNIP, ROBO1, ME1, FOXO4, HPGD, HLA-DRB1, PGK1, ETV1, MLPH, ASS1, AKR1C3, IFITM1, BNIP3L, CEACAM6, ZCCHC24, SOX4, IGHM, HLA-DMA, IQGAP2, CTSA, DUSP4,
SCD, SPRY1, TPP1, DUSP1, MAGED1, RALGDS, EFNA1, ISG15, HLA-DPA1, KRT19, MAGED2, SULT1A1, LGALS8, HLA-DRA, HLA-DQB1

Down-regulated or lower (56):
- ADRB2 (adrenoceptor beta 2)
- AMD1 (adenosylmethionine decarboxylase 1)
- ASF1B (anti-silencing function 1B histone chaperone)
- AXL (AXL receptor tyrosine kinase)
- CCDC86 (coiled-coil domain containing 86)
- CCNA2 (cyclin A2)
- CD24 (CD24 molecule)
- CDC25A (cell division cycle 25A)
- CDC42 (cell division cycle 42)
- CDC6 (cell division cycle 6)
- CDK1 (cyclin dependent kinase 1)
- CENPU (centromere protein U)
- CEP55 (centrosomal protein 55)
- CTPS1 (CTP synthase 1)
- CX3CR1 (C-X3-C motif chemokine receptor 1)
- CYP1B1 (cytochrome P450 family 1 subfamily B member 1)
- DONSON (DNA replication fork stabilization factor DONSON)
- DTL (denticleless E3 ubiquitin protein ligase adapter)
- EZH2 (enhancer of zeste 2 polycomb repressive complex 2 subunit)
- FABP5 (fatty acid binding protein 5)
- FABP7 (fatty acid binding protein 7)
- FAR2 (fatty acyl-CoA reductase 2)
- FEN1 (flap structure-specific endonuclease 1)
- FKBP5 (FKBP prolyl isomerase 5)
- FOSL1 (FOS like 1, AP-1 transcription factor subunit)
- GABRP (gamma-aminobutyric acid type A receptor subunit pi)
- GINS2 (GINS complex subunit 2)
- GLIPR1 (GLI pathogenesis related 1)
- HMGB2 (high mobility group box 2)
- IGF1 (insulin like growth factor 1)
- ITGA6 (integrin subunit alpha 6)
- KCTD12 (potassium channel tetramerization domain containing 12)
- LTF (lactotransferrin)
- MCM10 (minichromosome maintenance 10 replication initiation factor)
- MCM3 (minichromosome maintenance complex component 3)
- MYBL1 (MYB proto-oncogene like 1)
- NIBAN1 (niban apoptosis regulator 1)
- NOTCH2 (notch receptor 2)
- NUSAP1 (nucleolar and spindle associated protein 1)
- OIP5 (Opa interacting protein 5)
- PCNA (proliferating cell nuclear antigen)
- PEA15 (proliferation and apoptosis adaptor protein 15)
- PLK1 (polo like kinase 1)
- POLE2 (DNA polymerase epsilon 2, accessory subunit)
- RFC2 (replication factor C subunit 2)
- RRM2 (ribonucleotide reductase regulatory subunit M2)
- SERPINE1 (serpin family E member 1)
- SLC43A3 (solute carrier family 43 member 3)
- SPP1 (secreted phosphoprotein 1)
- SUV39H1 (SUV39H1 histone lysine methyltransferase)
- TACSTD2 (tumor associated calcium signal transducer 2)
- TEAD4 (TEA domain transcription factor 4)
- TMEM158 (transmembrane protein 158)
- TMEM97 (transmembrane protein 97)
- TPX2 (TPX2 microtubule nucleation factor)
- ZWINT (ZW10 interacting kinetochore protein)
